Cpi203 Ex-Vivo Repopulating Megakaryocyte GSE140813 1
Homo sapiens, Enrichr library RNAseq Automatic GEO Signatures Human

Study: GSE140813
Set type: genes differentially expressed between conditions of a GEO RNA-seq study

Up-regulated or higher (250):
AASS, ABCA7, ABCB1, ABTB1, AC240274.1, ADIPOR2, AFF1, AGO1, AMFR, AMY2B, ANKRD13D, ANKZF1, APLP2, ARIH2, ARRDC5, ARSD, ATP10D, BACE1, BIN2, C12orf76, CALCOCO1, CAPN5, CASTOR3P, CCM2, CCNJL,
CD81, CD82, CDK9, CDS2, CHFR, CHKA, CHMP7, CIRBP, CLIP2, CRHBP, CSRNP1, CSRNP2, CTC1, CTDSP2, CXCR4, CYB561D1, CYTH3, DACT1, DCXR, DGKQ, DMPK, DMWD, DNAJB1, DNAJB2, EFR3B,
EGR1, ELMO2, ENDOV, ENTPD4, EPHB3, EPHX1, EVI5L, EZH1, FAM120AOS, FAM219A, FBXO31, FTH1, FTL, FURIN, FXR2, FYRD1, GAL3ST4, GARRE1, GBA2, GBP5, GDF11, GDI1, GSDMB, GSN, H1-10,
H2AC6, H2BC21, H2BC8, H3-3B, H4C15, HABP4, HDAC6, HECTD4, HERC1, HEXIM1, HIF1AN, HLA-E, HSDL1, IBA57, IER5, IL17RA, ING4, INPP4A, INPP5D, INSIG1, IQCN, IZUMO4, JAK1, JMJD7-PLA2G4B, KDM4A,
KDM4B, KIDINS220, KIF13B, KLC1, KMT2C, LDLR, LENG8, LMO2, LSS, LUC7L, LYRM9, MADD, MAN2A2, MAP3K3, MAPKAPK2, MARF1, MAST2, MCRIP1, MED12L, MICAL1, MKNK1, MKNK2, MMP24, MPRIP, MRNIP,
MTMR3, MYO9B, NADSYN1, NAGK, NBPF19, NBPF20, NCOA3, NDRG1, NDST2, NEK9, NEU1, NHERF1, NIT1, NMT2, NOTCH2NLA, NPC1, NRBP1, NRCAM, NXF1, NXN, OAZ1, OGA, PACS1, PARP6, PCBP2,
PDPK1, PEA15, PHF1, PINK1, PITPNA, PLA2G15, PLCD3, PLEKHG2, PLEKHO1, PLEKHO2, PLXNA3, PNMA1, POLD4, PPARD, PREX1, PRKACA, PRKCB, PSAP, PTTG1IP, PYGB, QSOX1, RAB37, RAB5B, RABIF, RBM23,
RELCH, RETREG3, RIT1, RMC1, RNF130, RPS27, RSRP1, RTL8C, SAT1, SECISBP2L, SESN2, SH3BP5, SH3GLB2, SIPA1L2, SLC12A6, SLC23A2, SLC40A1, SLC4A8, SMIM29, SORT1, SPTAN1, SQSTM1, STAT3, STK10, STX16,
STXBP1, SUN1, SUN2, SUSD6, SYT11, TANGO2, TAX1BP3, TBC1D20, TBC1D8, TECPR2, TESK2, THEMIS2, TINF2, TMEM127, TOM1, TOM1L2, TOR1B, TP53I3, TP53INP1, TPST2, TRIM62, TTLL3, TUFT1, TXNIP, UBE2H,
UNC119, VAMP2, VPS39, WBP1, WDFY3, WDR26, WDR47, WDTC1, WIPI1, WSB1, XYLT1, ZBED6, ZBTB16, ZCCHC2, ZCCHC24, ZER1, ZFAND3, ZFYVE1, ZMIZ1, ZNF333, ZNF445, ZNRF1, ZSWIM6, ZSWIM8, ZZEF1

Down-regulated or lower (250):
ABI3, ACAA2, ACSL5, ADAT2, ADD2, ADGRG5, AFF3, AIF1, ALDH1B1, ALG8, ALKBH8, AMER1, ANGPT1, ANKLE1, ANXA1, APOBEC3C, APOBR, ARHGAP22, ARHGEF5, ARMCX1, ARMH1, B4GALT2, BCAT1, BIN1, BRIX1,
BTN3A3, C19orf38, C1QBP, C9orf40, CALN1, CARMIL2, CCDC34, CCND2, CD244, CD300A, CD36, CD4, CD79B, CD84, CDCA7, CENPH, CEP152, CLEC12A, CMBL, COA7, CTB-133G6.1, CTSG, CYB561, DDN, DDX18,
DEPTOR, DMC1, DNAAF10, DNAAF5, DNPH1, DTX4, ECPAS, EEF1E1, EI24, EIF4B, ELN, EPB41L2, FAH, FAM13A, FAM216A, FANCD2, FBLN1, FBXO41, FCER1A, FCGR2A, FCGRT, GALC, GALNT14, GAR1, GART,
GATB, GINS1, GIPC3, GNPNAT1, GPR141, GPT2, GPX7, GTF3C6, GYPC, HAVCR2, HEATR1, HGF, HLA-DPA1, HLA-DRA, HPDL, HSPA9, IARS1, IFITM1, IGLL1, IGSF10, IKZF4, IL12RB2, INPP5J, IPO4, IRAK1,
ISOC2, ITGAL, ITPRIPL1, KCNE5, KCNQ5, KLHL23, KNTC1, LDLRAD2, LILRA2, LRFN4, LSP1, MACROH2A2, MAP4K1, MAP7, MAP7D2, MAPKAPK3, MARVELD1, MATK, MCCC2, MGST1, MIPEP, MLKL, MMACHC, MPO, MRPL11,
MRPL3, MRPS15, MRPS27, MTHFD1, MTHFD1L, MTMR2, MYC, MYO5C, MZT2A, NAT10, NDC1, NDUFAF2, NFATC4, NKG7, NME1, NME4, NOP16, NSD1, NUP107, NYNRIN, OAS2, OXCT1, PAICS, PARP9, PDIA6,
PDLIM2, PES1, PFAS, PFKM, PHB1, PHGDH, PLA2G3, PLAC8, PLCH1, PLD4, PLD6, PM20D2, PODXL2, POLD3, POLE2, POLR1B, PON2, PPARGC1B, PPIL1, PPT1, PRDX2, PRDX4, PRELID3A, PRKAR1B, PRMT3,
PRORP, PRXL2A, PSAT1, PSMB8, PTPN22, QTRT2, RAB34, RAB7B, RAVER2, RGS19, RIDA, RNASE2, RNASEH2B, RP5-862P8.2, RPF2, SAMD10, SELPLG, SFXN4, SLC19A1, SLC25A43, SLC38A5, SLC39A8, SLC7A11, SLC9B2, SMIM24,
SORBS3, SORD, SPNS3, SPTA1, ST14, STK32B, SUCNR1, TAF4B, TCOF1, TFAP4, TFEC, TGFBI, TIFAB, TIMM21, TM7SF3, TMEM229B, TMEM67, TMIGD2, TNFAIP2, TNFRSF8, TNFSF13B, TOMM40L, TPD52, TRIM14, TRIP13,
TRIP6, TRPV2, TWNK, TXN, TXNDC15, TXNRD2, TYRO3, UBXN11, UFC1, UHRF1, UNG, UROD, UTP20, VAMP8, VPS35L, WDFY4, WDR12, WDR35, WIPF1, WNT5B, WT1, XBP1, XPOT, ZNF618, ZNF90
